Organism: Homo sapiens
Source: Enrichr library Sciplex Drug Perturbation Signatures 2025
Set type: genes differentially expressed after treatment with a drug or compound
Resource: https://jaspar.elixir.no/

Up-regulated or higher (500):
IFT88, LGALS1, GABRB3, HSP90B1, PRKCA, CALN1, MAP1LC3B, SSBP3, USP25, EXT1, KTN1, WDR89, ARID5B, MCCC1, EPB41, RTN3, RPN1, GCNT2, ROCK2, TEX14, ELL2, TRAK2, TNFSF10, TKT, NLK,
H3C12, CPEB3, H2AC6, OSBPL8, NPC1, CEACAM20, PMS2, EGFL7, COBLL1, ZER1, CEMIP2, BRWD3, METAP2, ITPKC, UBN1, HELZ, SLC35A3, ACSBG1, PIAS1, KNTC1, KIF3B, CDH18, NABP1, SLC12A2, EGR3,
NCEH1, ETV7, JPT1, TIMP3, TOR1AIP2, TUBD1, B4GALT5, L2HGDH, HIP1, CBX1, VGF, UBE4A, SETD5, VDAC2, INSIG1, BCAM, RNASE7, SMARCD3, EEA1, MIDEAS, ENOX1, USP32, INAFM1, MAP3K2, CLTC,
RPLP1, ZBTB43, SHC1, RAD23B, SLC19A2, ABL2, AGMO, RALGAPA2, JUN, SPAG9, MAGT1, ACTN4, ZNF367, STAT1, RPS18, CRIM1, DMXL2, AUTS2, SBF2, HLTF, SKIC3, ZKSCAN1, KRT10, ACSL3, UBL4A,
UBR1, TRIM2, CTNND2, CGREF1, MLLT3, SLC35D4, TYW1, STOM, APLP2, DDIT3, CEP112, SCPEP1, CALU, PLEKHB2, DENND4C, MAP1B, DLGAP4, RB1CC1, HSH2D, SLC25A12, SOAT1, MAPK10, TAOK3, RERE, CSRP1,
KDM6A, MEGF9, TMEM135, MT1X, AMN1, GM2A, EPPK1, STX12, GATAD2B, FTO, FBXO33, CLEC3A, SPATA17, BCL2L11, DNAJC1, PSME4, ENTPD2, MACROD2, EXOC6B, RORA, COX6A1, SERTAD2, SPTBN1, GAPVD1, CCDC88A,
FBXL2, RNF114, SLC35F5, TMTC2, CLU, RABGAP1L, TECPR1, TPM4, SGSM1, RNF149, SLC11A2, ZHX3, GCAT, TSC22D2, MARK3, ROBO1, PTGR1, ULK4, H2BC15, STK39, CTSH, RAD51B, CRYBG1, MARK4, PTPN13,
GNS, SQSTM1, ANKRD50, LMTK3, FRYL, CYTH3, PGAP1, POLK, RALA, PICALM, MYL6, MBOAT2, SREBF1, PTPN1, AGTPBP1, PHLDB2, SEL1L, MTUS1, NR4A3, DPM1, KYAT1, AFF1, PPM1D, IDH1, THEM4,
TRAFD1, FBXL18, H3-3B, XPR1, LMTK2, PPM1E, TENM1, RPS21, MPP2, MANBA, DHRS2, OTUD7B, GSK3B, RANBP10, CLIP2, ATP2B4, DACH2, PBXIP1, GDE1, UBR3, ATP6V0A1, FNDC3B, HERC4, ATG5, NQO1,
ASCC3, GPR137C, CPEB4, SND1, TXNIP, LOC102724023, FOXO1, VCL, BOLA1, PPARD, HMCN1, HMGCS1, EDEM3, WASL, CLEC16A, SGPP1, WDR45, CD36, ARHGAP9, TMPRSS9, DEGS1, FERMT2, CGN, PMEL, COPE,
NBEA, DENND2C, ERBB4, FGD6, CBFA2T2, WDPCP, MYL12A, COX7A2, APMAP, TASP1, ACBD3, TNFRSF10B, TCF7L2, MNAT1, RUNX1, PLEKHM3, GIPC1, PRDX1, DNAI1, CHST11, TTLL10, UBE2H, TUBA1A, IFI6, KIDINS220,
CYTH1, PAPSS2, WWOX, LIMA1, PTEN, FDFT1, GMDS, GTF2B, STAT2, H2BC5, MYH14, GRN, SCD, HYCC2, HOMER1, RNFT1, COL26A1, RPS6KC1, MAP3K5, F11R, ZBTB20, SSBP2, PLS1, PCBP3, TBL1XR1,
SH3GL3, TXNRD1, AKAP13, NR6A1, NME7, TBC1D8, DOCK4, FBH1, STK24, GCLC, SH3PXD2B, FBXO28, KMT2E, H3C4, PHTF2, HSDL2, H2BC8, OSGIN2, MORF4L1, NPC2, HDAC5, ELF3, TPM3, RASSF3, SAMD12,
PLD3, OASL, MFSD8, SENP5, MICU1, CNNM2, CALM1, RIMS2, TUSC3, FREM2, AVPI1, TANC2, PARP16, RPS6KA5, EFNA5, FOXK2, PDLIM5, NR4A1, LRBA, PITPNA, WWTR1, DAD1, ARMH1, RALGPS1, ADGRL1,
ASCC1, ATP1B3, UBL3, EPHA6, NEK1, ATP6AP2, DBI, PLCL1, PCYOX1, RDX, HPS5, ARHGAP12, EGLN3, FLNA, ARF4, PCLO, PTGES2, SORBS1, LPIN1, GRB2, SEC22A, ENAH, PHF14, TSPAN12, SRGAP2,
CACUL1, NPTN, TUFT1, MYCBP2, MAPK14, PPM1L, GPRC5A, KIF5C, NCOA3, BSG, STAT3, PPP2R5E, NEDD9, PTPRK, RTN2, LGR4, HS2ST1, MAL2, ARL6IP1, ELOVL5, KLHL8, HIF1A, RPL3L, P4HB, BBS9,
CRY1, RPL28, CD24, TACC1, RAPH1, SPTAN1, MINPP1, ZSWIM6, TYW1B, TRAK1, ALDOC, LGALS3, ADGRG6, UBE2E2, FAM241A, PABPC1, TEAD1, ACTG1, HABP4, FUCA1, NCOA7, JAZF1, DNM2, GRB14, COL4A6,
TM7SF2, H1-10, ANXA1, WDR44, MTHFR, SMYD3, SFTPA2, PJA2, FHIT, POLR2L, ZBTB46, TMBIM6, SLC9A1, SYDE2, NFAT5, TGFB2, NUBPL, MAN1A1, MARCHF6, PIP5K1A, INSR, VMP1, H4C8, KMT2C, TMEM41B,
SERPINE1, CHPF, FUT8, RPS5, WWC3, ATP2B1, GDPD1, SEZ6L2, PPP1R12B, NBEAL1, KYNU, EML6, KDM5B, GPR155, RPL8, USP9X, AFF4, PRKCSH, ERC2, MT2A, TRIM37, WSB1, USP54, CD81, CLCN3,
GNAI2, NVL, NCAM2, PANK3, DLGAP3, RNFT2, RAB11FIP1, CCSER2, ADGRV1, STXBP1, MUSK, PALLD, CCNYL1, PPP6C, SPTLC2, CADM1, BAIAP2L1, ENPP1, SLC26A5, LRP6, ZNF217, ARL8B, CCDC47, UBE2O, GRHL2

Down-regulated or lower (500):
ABHD2 ACBD6 ACTN1 ADAMTS19 ADCY1 ADNP AGAP1 AGO2 AGR2 AHNAK AK1 AKAP10 ALCAM ANK3 ANKRD28 ANP32B APBB2 APPBP2 AREG ARFGEF1 ARHGAP10 ARHGAP24 ARID1A ARID1B ARID2
ARSG ASH1L ASPM ATAD2 ATP2A3 ATP9A ATRX ATXN10 ATXN2 ATXN7L1 AVL9 BAZ1A BAZ1B BAZ2B BCAS1 BCAS3 BCAS4 BCL2 BICD1 BIRC6 BMP7 BMPR2 BPTF BRCA2 BRIP1
BRWD1 BTBD7 CACNG4 CALCR CANX CBX5 CCDC170 CCND1 CCSER1 CD151 CD63 CDK13 CDR2 CELSR1 CELSR2 CENPP CHD6 CHD8 CHD9 CLASP1 CLDN3 CLIC4 COP1 CPA6 CREBBP
CSDE1 CSE1L CTBP2 CTCF CTSD CUEDC1 CUX1 CXXC5 CYB561 CYP20A1 DARS1 DCDC2 DCPH1 DDX17 DDX56 DDX6 DEK DENND1A DIAPH2 DICER1 DIP2C DLG5 DNAAF9 DNAJB14 DNMBP
DOCK1 DOCK6 DPH6 DSCAM DSPP DYNC1H1 DYRK1A ECE1 ECPAS EEF1A2 EEIG1 EHBP1 EHMT1 EIF3B EIF4G1 ELAPOR1 ELOF1 ELP2 EMCN EMP2 ENO1 ENOSF1 ENOX2 EPCAM EPS15L1
ERBB3 ERBIN ESR1 ETFA EVL EXOC4 FAF1 FAM174B FAM193A FAM222B FAU FBP1 FBXL17 FBXW11 FCHSD2 FDPS FGF13 FLNB FMN1 FNBP4 FOXK1 FOXP1 FUS FZR1 GALNT6
GAPDH GATA3 GFRA1 GNA14 GNAQ GNAS GNB1 GNGT1 GOLGA4 GPC6 GPHN GREB1 GREB1L GSE1 GTF2I HACD2 HACD3 HDGF HDGFL3 HEATR6 HECTD1 HECW2 HIVEP3 HMGB1 HMGN1
HNRNPA2B1 HNRNPAB HNRNPF HNRNPU HNRNPUL1 HS3ST3A1 HSCB HSP90AA1 HSP90AB1 HSPA8 HSPB1 HSPD1 HSPH1 IGF1R IGFBP5 IGSF1 IMMP2L INO80D INPP4B IQANK1 IRS1 ITGB4 ITGB5 ITPRID2 JMJD1C
JUP KANSL1 KAT6B KAZN KDM2B KDM3B KIF13A KMT5B KPNB1 KRT18 KRT8 LARGE1 LARP1 LATS1 LDLRAD4 LGALS12 LIMS1 LLGL2 LMBR1 LNPEP LONRF2 LPCAT1 LRIG1 LRP1B LRPPRC
LY6E MACF1 MACROD1 MACROH2A1 MAGI3 MALRD1 MAML3 MAP4 MAP4K3 MAP7 MAU2 MAVS MBTD1 MCCC2 MCM9 MED13 MED13L MGST1 MKI67 MLLT10 MLPH MON2 MREG MROH1 MSI2
MTA3 MTDH MTHFD1 MYO5A MYO5C MYOF NAP1L1 NCKAP5 NCOA1 NCOA2 NCOR1 NCOR2 NECAB1 NHSL1 NIBAN2 NIPAL2 NIPBL NMD3 NOP58 NOS1AP NPAS3 NPM1 NRCAM NRF1 NRIP1
NRP1 NSD1 NT5C2 NUCKS1 NUMA1 NUP153 NUP160 OSBPL10 PA2G4 PACS1 PAN3 PARD3 PATJ PAWR PBX1 PBX3 PCED1B PCSK6 PDE8A PDS5A PDS5B PDXDC1 PDXK PDZRN3 PEBP1
PFN1 PGR PHIP PHYKPL PIEZO1 PIGU PIK3CB PIK3R1 PITPNC1 PKN2 PLCB1 PLCB4 PLXDC2 PMEPA1 PNISR PPDPF PPIB PPP4R3A PRICKLE2 PRKAR1B PRKCE PRKDC PRLR PRR11 PRRC2B
PRRC2C PTGES3 PTMA PTPRA PTPRF PTPRG PUM2 PUS7 PXDN QRICH1 R3HDM2 RAB31 RAB3D RABL6 RAD21 RALGPS2 RANBP17 RBL1 RBM3 RBM39 RBPMS RC3H1 RERG REST REV3L
RFX7 RGS6 RNASE12 RNASE3 RNF130 RNF213 RPL13A RPL14 RPL15 RPL27A RPL3 RPL30 RPL37A RPL4 RPL7A RPRD2 RPS11 RPS14 RPS29 RPS6 RPS8 RSF1 S100A11 SACK1B SASH1
SCAF8 SCCPDH SCRN1 SCUBE2 SDK1 SEMA3C SENP6 SEPTIN9 SERINC5 SERPINA3 SET SF3B2 SFPQ SFXN2 SGCG SH3BP5 SH3D19 SHANK2 SHISA9 SIDT1 SIPA1L1 SKA2 SLC24A3 SLC25A24 SLC25A43
SLC38A1 SLC39A11 SLC39A6 SLC7A2 SLTM SMAD3 SMARCA4 SMARCC1 SMIM14 SMIM44 SON SPATS2L SPIDR SPNS1 SPOPL SPTSSB SRGAP1 SRRM2 SRSF4 ST6GALNAC2 ST8SIA6 STAG2 STARD13 STC2 SUCLG2
SULF2 SUMF1 SVIL SYNE2 TAOK1 TAPBP TBC1D5 TBL1X TCF12 TCF25 TENM3 TET2 TFF1 THRAP3 THSD4 TJP1 TLK1 TLK2 TMED8 TMEM150C TMEM164 TMEM64 TMPO TMPRSS4 TMSB4X
TNPO1 TNRC18 TP53 TPD52L1 TPT1 TPX2 TRA2A TRAPPC9 TRIM28 TRIM33 TRIO TRIP12 TRPM7 TRPS1 TTC17 TUBA1B TUFM TXN2 UBC UBE2D2 UBE2R2 UBE2Z UBR5 UBTF UGDH
URI1 USP34 VAPB VAV2 VEZT VKORC1L1 WDFY3 XBP1 XIAP XPO1 XRCC5 YWHAE ZBTB35 ZBTB7A ZFHX3 ZFP64 ZFR ZHX2 ZMYM2 ZMYND11 ZMYND8 ZNF148 ZNF609 ZNRF1 ZRANB3

Set: MCF7 M344 10UM 24H
